Organism: Homo sapiens
Source: Harmonizome dataset Tahoe Therapeutics Tahoe 100M Perturbation Atlas
Set type: drug perturbation
Association: gene-drug perturbation associations by differential expression of gene following drug perturbation
Measurement: gene expression by RNA-seq

Increased expression (100):
- FN1 (fibronectin 1)
- EGFR (epidermal growth factor receptor)
- PLOD2 (procollagen-lysine,2-oxoglutarate 5-dioxygenase 2)
- GAPDH (glyceraldehyde-3-phosphate dehydrogenase)
- EXT1 (exostosin glycosyltransferase 1)
- PDE4D (phosphodiesterase 4D)
- VIM (vimentin)
- SERPINE2 (serpin family E member 2)
- CD44 (CD44 molecule (IN blood group))
- EFNA5 (ephrin A5)
- TIMP3 (TIMP metallopeptidase inhibitor 3)
- MT2A (metallothionein 2A)
- ERRFI1 (ERBB receptor feedback inhibitor 1)
- MKI67 (marker of proliferation Ki-67)
- GBE1 (1,4-alpha-glucan branching enzyme 1)
- SIPA1L3 (signal induced proliferation associated 1 like 3)
- TRIO (trio Rho guanine nucleotide exchange factor)
- TBC1D22A (TBC1 domain family member 22A)
- OXR1 (oxidation resistance 1)
- MAGI2 (membrane associated guanylate kinase, WW and PDZ domain containing 2)
- NAMPT (nicotinamide phosphoribosyltransferase)
- TANC2 (tetratricopeptide repeat, ankyrin repeat and coiled-coil containing 2)
- NALF1 (NALCN channel auxiliary factor 1)
- MAML3 (mastermind like transcriptional coactivator 3)
- NBAS (NBAS subunit of NRZ tethering complex)
- RERE (arginine-glutamic acid dipeptide repeats)
- IFI16 (interferon gamma inducible protein 16)
- SCLT1 (sodium channel and clathrin linker 1)
- THSD4 (thrombospondin type 1 domain containing 4)
- CDH13 (cadherin 13)
- PRKCA (protein kinase C alpha)
- GOLGB1 (golgin B1)
- CEP350 (centrosomal protein 350)
- PCBP2 (poly(rC) binding protein 2)
- COL5A2 (collagen type V alpha 2 chain)
- AGAP1 (ArfGAP with GTPase domain, ankyrin repeat and PH domain 1)
- NPC1 (NPC intracellular cholesterol transporter 1)
- KDM4C (lysine demethylase 4C)
- RORA (RAR related orphan receptor A)
- SERPINE1 (serpin family E member 1)
- CCNI (cyclin I)
- PTBP3 (polypyrimidine tract binding protein 3)
- SBF2 (SET binding factor 2)
- GPC6 (glypican 6)
- SNX25 (sorting nexin 25)
- BTG1 (BTG anti-proliferation factor 1)
- SMYD3 (SET and MYND domain containing 3)
- RUNX1 (RUNX family transcription factor 1)
- ABL2 (ABL proto-oncogene 2, non-receptor tyrosine kinase)
- MCTP1 (multiple C2 and transmembrane domain containing 1)
- ROCK1 (Rho associated coiled-coil containing protein kinase 1)
- KCNMA1 (potassium calcium-activated channel subfamily M alpha 1)
- NUCKS1 (nuclear casein kinase and cyclin dependent kinase substrate 1)
- WWTR1 (WW domain containing transcription regulator 1)
- EXOC4 (exocyst complex component 4)
- HSP90AB1 (heat shock protein 90 alpha family class B member 1)
- RNF19A (ring finger protein 19A, RBR E3 ubiquitin protein ligase)
- ASCC3 (activating signal cointegrator 1 complex subunit 3)
- ARL6IP1 (ARL6 interacting reticulophagy regulator 1)
- APP (amyloid beta precursor protein)
- ABI1 (abl interactor 1)
- TAS2R14 (taste 2 receptor member 14)
- PRELID2 (PRELI domain containing 2)
- ENO1 (enolase 1)
- DOCK5 (dedicator of cytokinesis 5)
- PDLIM5 (PDZ and LIM domain 5)
- BIRC6 (baculoviral IAP repeat containing 6)
- PCBP3 (poly(rC) binding protein 3)
- ABL1 (ABL proto-oncogene 1, non-receptor tyrosine kinase)
- SLTM (SAFB like transcription modulator)
- RTN4 (reticulon 4)
- DDIT4 (DNA damage inducible transcript 4)
- DSTN (destrin, actin depolymerizing factor)
- NF1 (neurofibromin 1)
- FAM13A (family with sequence similarity 13 member A)
- GNB1 (G protein subunit beta 1)
- ANKRD28 (ankyrin repeat domain 28)
- CLASP1 (cytoplasmic linker associated protein 1)
- MYO1E (myosin IE)
- ALCAM (activated leukocyte cell adhesion molecule)
- LOC112694756 (uncharaterized LOC112694756)
- PRRC2C (proline rich coiled-coil 2C)
- SMARCC1 (SWI/SNF related BAF chromatin remodeling complex subunit C1)
- UBR5 (ubiquitin protein ligase E3 component n-recognin 5)
- LRCH3 (leucine rich repeats and calponin homology domain containing 3)
- PDPK1 (3-phosphoinositide dependent protein kinase 1)
- AK1 (adenylate kinase 1)
- SND1 (staphylococcal nuclease and tudor domain containing 1)
- ZMYND8 (zinc finger MYND-type containing 8)
- PSD3 (pleckstrin and Sec7 domain containing 3)
- MARCKS (myristoylated alanine rich protein kinase C substrate)
- ASAP1 (ArfGAP with SH3 domain, ankyrin repeat and PH domain 1)
- ATP13A3 (ATPase 13A3)
- HNRNPC (heterogeneous nuclear ribonucleoprotein C)
- ASPH (aspartate beta-hydroxylase)
- MACF1 (microtubule actin crosslinking factor 1)
- FAF1 (Fas associated factor 1)
- ZSWIM6 (zinc finger SWIM-type containing 6)
- OSBPL8 (oxysterol binding protein like 8)
- IGF1R (insulin like growth factor 1 receptor)

Decreased expression (100):
LAMB3, DSCAM, HSP90AA1, KRT17, AKAP9, TJP1, MUC16, NFE2L2, NAV2, JMJD1C, ELF2, CEACAM5, RPS6, WAC, OGA, FTL, UBE2G1, USP9X, STAT6, SETD2, SP100, SPATS2L, SSH2, SRPK2, FHIP1A,
RPS24, RPLP0, RPL37A, TCF7L2, XPO1, SEMA3C, B2M, FNDC3A, IFIT2, RPL12, PSME4, UBC, NPTN, S100A9, ARID4B, TMSB4X, RPS20, POTEF, TNIP1, MGAT5, SOD2, RPS19, TM4SF1, SLC38A1, HSPA9,
SEPTIN9, MAP4K4, B4GALT5, MDM2, PICALM, LPP, ERBIN, SSBP2, CFDP1, PERP, FNIP1, TRA2A, IFIT3, THOC2, S100A6, VMP1, CAPZA1, GNAS, RPS12, H3-3B, FBXW7, RAB3GAP1, RAB7A, RBFOX2, ANKRD12,
MEF2A, MXD1, RPL37, RBM39, RAB10, IFIH1, LRRFIP2, SMCHD1, KDM6A, RAB6A, TPT1, CYP1B1, ZC3HAV1, SLC2A3, TBC1D8, AFF4, ZNFX1, ANKRD10, NKTR, TXNRD1, UBE2H, UGCG, ABHD17C, RICTOR, RPS25

Gene list: Verapamil_NCI-H2122
Verapamil perturbation in NCI-H2122 cell line (Tahoe Therapeutics)
